Organism: Homo sapiens
Source: Enrichr library LINCS L1000 Chem Pert Consensus Sigs
Set type: genes differentially expressed after treatment with a drug or compound
Resource: https://maayanlab.cloud/sigcom-lincs/#/Download

Up-regulated or higher (244):
FHL1, LGALS2, PRELID3B, SLC25A14, LRP12, WTAP, CNN3, SGK1, NID2, TOX3, PTPN13, PLCB4, CCT6A, VTCN1, LYZ, EML4, CD52, ANXA3, TMED3, GLS, IKBKE, PRG2, CDC20, ELK3, TBC1D4,
PPP1CB, RELB, DDAH1, GAS1, BTBD3, TYMS, AP1AR, LUM, TULP4, ADGRE5, UGDH, AFP, HSPB7, ETFB, CASP10, PLAC8, AZGP1, TSPO, NDUFA5, DEPTOR, MRPS12, HIVEP2, PDZK1IP1, HNRNPL, SERPINB2,
ADD3, DNAJA3, ANKRD36, IL27RA, BEX1, HEBP2, PCNA, PMM2, CHMP4A, TSEN2, RPIA, IL7, DPYSL3, TMEM123, EREG, FHIT, SULF1, MYBL2, GATA2, SPOCK1, RHOBTB1, CPE, CKAP4, ACTN4, MPO,
TIA1, RBM3, LOX, ISL1, KRAS, SORBS2, MAP3K5, CXCL9, STUB1, KRT23, GSE1, MAGEA6, SNRPB, PRTN3, FARP1, SUB1, TSPAN8, SERPINE2, S100A9, RRAGD, ZMIZ1, ADAMDEC1, AMIGO2, IPO5, PRR7,
PRDX4, SPAG1, PEG3, ZCCHC14, TSPYL5, LTF, S100A7, MFAP5, CLC, ODC1, HMGB2, PROM1, IMPA2, CYP27B1, MYO6, GAPDH, SPART, HAS2, GABRE, EN1, IGFBP5, RRM2, ADIPOQ, PRR16, PBX1,
ANKRD27, CRISP3, CYP1B1, TPM4, ART3, AUTS2, DACT1, QPCT, CSF2RB, SRC, MAGEA3, ZSCAN18, STAT1, GTPBP8, TGFB1, E2F5, CD44, CALML5, ACTN1, ATP2A3, PLIN1, MAP7, COMP, ADM, CITED2,
SELL, LRRC8B, PHACTR2, ABCC4, COL5A1, NPDC1, PILRB, SFRP1, GREM1, DMXL2, ZNF573, SLC16A6, G3BP1, SNCA, UQCRFS1, LRRC15, BEX4, POSTN, COL3A1, TMEM38B, CCNA2, CALR, TMEM158, CIAO3, UBE2D1,
SLC4A4, IGLL1, KANK1, TIMP3, ACSL1, CILP, TNFAIP8, ENOPH1, CYTH1, LOXL1, NUSAP1, ASPH, ARHGAP22, SOX11, ARMCX2, TNFRSF11B, ZDHHC13, PLOD2, CCNE2, EMP3, ELANE, BSPRY, LMNB2, NR3C1, MAD2L1,
EIF5A, MYB, DLK1, S100A12, IFRD2, PDZRN3, ATP13A3, UBA2, TM4SF1, SUCLA2, HBS1L, MAB21L4, GPNMB, NDN, NUP160, CD69, LRRC8D, PRKD3, TNC, CDH2, VEGFC, SYNJ2, CCL19, TRIB2, S100A8,
DGKD, CIRBP, NBEA, TAGLN, MYBL1, UAP1, GOLGA8A, NEK2, DCT, HACD1, PAFAH1B1, MMP9, AURKB, CLIC3, SMCHD1, UBL3, COL15A1, CSGALNACT1, ARMCX1

Down-regulated or lower (249):
A2M, ABCA3, ABCG1, ABCG2, ABHD4, ADH1B, ADIRF, ADRB2, AGTR1, AHR, AKR1C1, ALDH1A2, ALOX15B, AMZ2, ANG, ANO1, ANOS1, AOC1, APOL1, APOL2, AQP1, AQP3, ARAP3, ARG1, ARHGAP29,
ATG3, BLVRB, BSDC1, BTG3, C1QB, C4BPA, CALCOCO2, CANX, CAPN6, CARD10, CASP7, CBR3, CCDC86, CCNB1, CD14, CD81, CD93, CD99, CDC42EP4, CDH1, CEBPD, CES1, CFB, CFD, CFDP1,
CFI, CH25H, CHMP6, CHN1, CHRDL1, CLDND1, CLIC5, CLU, COL14A1, COL21A1, CP, CPM, CSRP1, CTSH, CX3CR1, CXCL2, CYP4B1, DAXX, DDIT3, DDIT4, DEFB1, DHRS2, DNAJB9, DYNLRB1, DYRK3,
ECHDC3, ECI2, EDNRB, EMP2, EMX2, ENO2, ENTPD1, EPCAM, EPHB2, ESR1, ETNPPL, EXOSC4, F3, FABP7, FAM107A, FBXO2, FEZ1, FGFR1, FKBP1B, FKBP5, FRZB, FXYD1, GDF15, GJA1, GLRX,
GPM6B, GPR153, GPRC5A, GPRC5C, HAL, HEY1, HOMER2, HPGD, HSD11B1, HSPA5, IFI27, IGF1, IGFBP4, ISG20, ITGB4, ITM2C, KIAA0040, KLRK1, KRT19, KRT5, LAMC2, LDB2, LPCAT1, LRP4, MAOA,
MAP2K6, MAST4, MATN2, MBOAT7, MECOM, METRN, MID1, MKNK2, MLPH, MME, MMP10, MMP19, MRTFB, MSLN, MSX1, MT1E, MT1F, MT1G, MT1H, MT1HL1, MT1M, MT1X, MT2A, MXD4, MYLK,
NEBL, NEDD9, NELL2, NFE2L1, NID1, NMRK1, NTRK2, OLFML2A, OLFML3, PAGE4, PHLDA3, PIR, PLA2G2A, PLEKHM1, PLIN2, PLSCR4, PLTP, PODXL, PON2, PPARG, PPP1R16B, PSAP, PTEN, PTGDS, PTN,
PUM1, RAB11FIP1, RAMP1, RBM34, RGCC, RGS2, RHOC, RNASE1, SAT1, SCGB1A1, SCGB2A1, SCNN1A, SCPEP1, SDF2L1, SDS, SEC62, SELENOP, SERINC5, SERPINA1, SERPINA3, SERPINA5, SERPINB5, SFTPA2, SFTPB, SFTPC,
SFTPD, SH3BGR, SLC1A3, SLC30A1, SLC39A8, SLPI, SNX11, SOD1, SORD, SOX17, SPARCL1, SPON1, SPR, SRGN, STAB1, STC1, STEAP1, STOM, SYBU, SYT1, TACC2, TACSTD2, TAOK3, TCN1, TFPI,
TGFBR2, TGFBR3, TGM2, THBD, TINAGL1, TJP2, TM9SF3, TMEM100, TMEM176B, TMT1A, TNFRSF10B, TNNT1, TOB1, TRAPPC2, TRIM8, TSC22D3, UFD1, USP7, VAMP8, VDAC1, VEGFA, WFDC2, WIF1, ZNF652

Gene set: Levocabastine
